Organism: Homo sapiens
Source: Enrichr library Sciplex Drug Perturbation Signatures 2025
Set type: genes differentially expressed after treatment with a drug or compound
Resource: https://jaspar.elixir.no/

Up-regulated or higher (499):
ABCA7, ABCC1, ABCF1, ACACA, ACTG1, ACTR3, ADGRB3, ADGRV1, AFG2A, AGO3, AHI1, AK1, AKAP9, AKR1A1, ALDH1A2, ANK3, ANKFY1, ANKMY1, ANKRD26, ANKRD28, ANXA7, AP1G1, AP2B1, AP3D1, ARB2A,
AREL1, ARFGAP3, ARHGAP24, ARHGEF2, ARID3A, ARL15, ASPH, ASXL2, ATF7IP2, ATG5, ATP11B, ATP6V0B, ATP9B, ATXN7L1, AVL9, BABAM2, BAG6, BCAP31, BCL2L1, BCL2L13, BCL6, BCL7C, BICD1, BLM, BLTP2,
BMP1, BMP2K, BMPR1A, BNIP2, BPNT1, BPTF, BRIX1, BSG, BTBD9, BTF3L4, C1RL, CALR, CALU, CANX, CAP1, CCNG1, CCSER2, CD164, CD81, CDC42BPA, CDC73, CDK19, CELF2, CEP128, CEP162,
CEP89, CEPT1, CFAP20, CHAF1A, CHD3, CHD6, CHML, CHST11, CILP, CLCN3, CLIC4, CLSPN, CNOT6L, CNST, COG5, COG6, COMMD1, COX6B1, CPSF4, CPSF6, CRADD, CRPPA, CTCFL, CTNNA1, CTSB,
CTTN, CUX1, DARS1, DCAKD, DCP2, DENND1B, DENND4C, DEPDC5, DIPK1A, DLGAP3, DMTN, DNAJC1, DNAJC11, DNAJC5, DNASE1, DOCK11, DPP9, DST, DYM, DYRK1A, EEF2, EGFL7, EIF2B3, EIF3B, EIF3D,
EIF3I, ELAPOR2, ELL, ELOVL6, EP300, EPB41, EPS15, ERI1, ETFA, EXOC1, EXOC4, FAF1, FAF2, FAM114A1, FAM222B, FAM89A, FBXW11, FER, FGGY, FIRRM, FNBP1, FRYL, FTL, FUCA2, FYB1,
GAB3, GABRE, GALNT15, GAPDH, GCNT2, GDA, GDE1, GDNF, GEN1, GGA3, GMDS, GNB1, GPC5, GPR107, GRAP2, HADHA, HDDC2, HECTD1, HECTD4, HERC1, HNRNPA1, HNRNPC, HNRNPR, HOMER1, HOMER2,
HS2ST1, HSDL2, HSF1, HSPG2, HUWE1, IARS1, IBTK, IGF2R, IGSF1, ILF2, INTS14, INTS9, IQGAP1, IQSEC2, ITSN1, JARID2, KCNAB2, KDELR1, KDM4C, KEL, KHDC1, KIAA1958, KIDINS220, KIF13A, KIF1B,
KIF2A, KLHL8, KPNA3, KTN1, LAMP1, LAMP2, LATS1, LCLAT1, LETM1, LNPEP, LNPK, LRP11, LRPPRC, LYRM4, LYRM7, MACF1, MACO1, MAP4K3, MAP7D1, MAPK1, MAPKAPK2, MARCHF6, MARCHF7, MAU2, MBNL2,
MBOAT7, MBTD1, MECP2, MECR, MED27, MFGE8, MGAT5, MIA2, MIB1, MICU1, MKRN3, MON2, MORC3, MPHOSPH9, MPRIP, MRPL41, MRTFA, MSI2, MTDH, MTO1, MTOR, MYEOV, MYO16, MYO18B, MYO9A,
NAV1, NBEAL1, NCALD, NCAM2, NDFIP1, NDUFA1, NDUFA5, NDUFAB1, NECTIN2, NEMF, NEO1, NF1, NFIA, NKTR, NLK, NLRP1, NOL4L, NOSIP, NR6A1, NRXN3, NSD2, NSUN6, NUCB1, NUDT3, NUP214,
NUP98, NUS1, NUSAP1, NVL, OGA, OGT, OLA1, OSBPL3, OSBPL8, OSBPL9, P2RX1, P4HA1, PAFAH1B1, PCBP2, PCGF5, PCMT1, PDCD11, PDE11A, PDIA3, PDIA6, PDSS2, PECAM1, PGK1, PHACTR4, PHF3,
PHIP, PI4KA, PI4KB, PICALM, PIF1, PITPNM2, PKM, PLD3, PLEKHA8, PNISR, PPIB, PPP1R12B, PPP1R9B, PPP2R5A, PPP4R1, PRELID2, PRKACB, PRKAR2A, PRKAR2B, PRKCA, PRKCB, PRKRIP1, PRPF8, PSMA1, PSMA5,
PSMB2, PSMD1, PUDP, PUM1, QRICH1, R3HCC1L, RAB10, RAB3GAP2, RAB6A, RABEP2, RAD51C, RAI14, RALA, RANBP9, RB1CC1, RBM23, RBM33, RBM6, RC3H2, REEP5, REEP6, REL, RERE, RHAG, RLF,
RNASET2, RNF130, RNF149, RNF216, RNF4, RPAP1, RPL13A, RPL23A, RPL4, RPL5, RPLP0, RPLP1, RPS10, RPS11, RPS14, RPS21, RREB1, RRP36, RSRP1, RTCA, RTCB, RTF2, RUFY2, RUNX1, RYR1,
SAE1, SAPCD2, SASH1, SATB2, SCAI, SDCCAG8, SEC24A, SEC24D, SEC31A, SEC61A1, SECISBP2, SELENOF, SERINC3, SERPINB6, SF3B2, SFMBT2, SFT2D2, SFTPA2, SH3BGRL, SH3D19, SHMT2, SLC12A9, SLC25A2, SLC26A6, SLC2A13,
SLC35B4, SLC44A5, SLMAP, SMAD5, SMARCAD1, SMARCC1, SMARCC2, SMC6, SMG1, SMG7, SMURF1, SMYD3, SNAP29, SNRNP40, SNRPC, SNX1, SNX9, SOAT2, SORCS1, SPTAN1, SRGN, SRPK1, SRPRB, SRRM1, SRRM2,
SSH2, SSR2, STAM, STAT5A, STRBP, STX6, SYNGAP1, TANGO2, TASP1, TATDN3, TBC1D23, TBL1XR1, TCERG1, TCF3, TFCP2, TFPI, TMBIM6, TMEM41A, TMOD1, TNFRSF10B, TPT1, TRAM1, TRAPPC9, TRIM33, TRIM37,
TRNAU1AP, TRPM3, TRPS1, TSEN2, TTC7B, TUBA1C, TUFM, TUT4, TXN2, UBAC2, UBAP2, UBE2B, UBE2D3, UBE2E1, UBE2K, UBE2N, UBE2R2, UBN2, UBQLN1, UBR2, UNC13D, URB1, USP1, USP20, USP9X,
VKORC1L1, VPS13D, VPS33B, WAC, WAPL, WASHC4, WDR12, WDR13, WDR4, WDR59, WIPF2, XIAP, XPNPEP3, XPO1, XPO6, YEATS2, YWHAE, ZFAND3, ZFAND6, ZFR, ZFYVE16, ZNF644, ZNRF1, ZZEF1

Down-regulated or lower (498):
TNPO2, FOXP1, FAR1, FBXL20, LAPTM5, IL6ST, MSH2, NRF1, ZXDC, USP3, TPR, ATAD2B, PTPN4, TFRC, FNBP4, ACAD9, PPM1E, UPF3B, AGAP1, MKLN1, KMT2E, SF3A3, FHIT, SEMA4B, YES1,
DENND5A, ILF3, PLEKHA5, XRCC5, DIAPH1, EIF4B, HBE1, GNPDA1, STX5, DLG1, RTN4, ATAD3A, GLUL, PRDM10, MEF2C, KMT2C, MED13L, SOCS5, DCAF10, MARCHF3, TMEM135, MAN1A1, TCF12, LYN, HP1BP3,
UBL4A, H2AC6, PPP4R3B, ITSN2, LARS1, RNF121, HERC2, FERMT3, NUCKS1, NSD3, CFH, NCAPG2, SLC6A6, TRIP12, SUSD1, VPS13C, PRRC2C, NAA25, POTEF, MTHFR, VAPA, CUL1, TYW1, TFDP1, RSF1,
PRMT3, SLC25A37, ABL1, CLNS1A, MTR, DMXL2, EEFSEC, SNRNP70, MTCL1, CPED1, ATF5, RNF157, SLC7A11, WWC2, FBXW7, RBBP6, PCDH9, HSPD1, CCAR1, HNRNPM, WSB1, HLCS, KRT8, SIK3, SEH1L,
ZNF281, ZFPM2, ANK1, PDE7A, PTPN11, SERF2, KMT2A, GFOD1, EIF4G1, WWOX, KDM5A, ACSS2, EPRS1, SLC25A1, LPIN1, RAB7A, SUMF1, BAZ2B, LPIN2, TAOK3, KAT2B, SINHCAF, FAM168B, DHX36, ZNF83,
ODF2, DEK, ZNF326, TBCE, PLCL1, PRRC2B, PTGES2, ZC3H18, IPO7, TNKS2, SBNO1, LDLR, RAD51B, ADAMTS3, FAM120A, CMIP, REV3L, MICAL3, TAF15, MRPL42, PCM1, BZW2, SRPK2, IMMT, PTPRR,
NRIP1, MFSD11, SLC25A21, STIL, NUDC, UIMC1, SSBP4, ABL2, HSP90AA1, CDK5RAP2, RRBP1, WDR44, TFDP2, BRD4, NSRP1, GFPT1, HCFC1, ARTN, NR2F2, PRKD3, MBD5, STON2, MZT2B, ITPR1, MYO3B,
TANK, RHOT1, SEC16A, CAB39, GSK3B, MFN2, ZNF217, LMNB2, UBR1, EPHB6, CHD9, DNAJC9, USP24, DDX56, SLC25A16, PARK7, MUSK, AMBRA1, EIF4G3, MTMR14, POLA1, RCL1, ITCH, MTX2, CCNY,
ARMH3, NMU, TSC2, FBXO11, RAD54L, NUMA1, SSBP3, CS, CCDC12, PFKFB4, DDX50, ENPP3, CDKAL1, ELF2, MCM10, TMOD3, RHEB, DROSHA, MTREX, IGF2BP2, SUN1, BRAF, CLIP1, HDLBP, NOL11,
PUM2, CLN6, PDXDC1, CBX5, ANAPC16, CTBP2, CCDC57, UBR3, ADD1, PPP6R3, RNF213, SULF2, SLC39A11, HACD2, BRIP1, RPL10A, RDX, PRKDC, REPS1, ADGRE2, ZSCAN5A, FANCC, TASOR2, FZR1, DCAF6,
UBC, RNF144A, DDIT4, MEF2A, NCOA3, LZTR1, CYB5B, GGA2, PKIB, CREBBP, SAMD4A, HBZ, DHRS3, GCC2, MKI67, SLC38A2, ANGPT1, RFWD3, CAPNS1, BAZ1B, CDK13, HIP1, NUDT5, LIMS1, CAVIN1,
MRPL20, HBA2, CHD4, GMPR, ERP44, NFIB, AGAP3, RMND5B, ATP11C, RRAS2, PAIP1, KDM2A, CLINT1, MED15, PACS1, GOLGA4, NACA, ATXN2, UCK2, INTS6, SET, MEIS2, GOLIM4, RTF1, LUC7L3,
ARL5A, UBE2G1, TIMM23B, TMEM116, ARHGAP6, XRCC4, PHGDH, PTPN12, EIF2AK3, TNKS, MYB, NPTN, CDK12, MED13, ANKRD11, CSNK1D, XXYLT1, SEPTIN11, LSM14A, SPRED1, FGF13, TRPM7, NCKAP1, SPPL3, EP400,
DNM2, BMPR2, WDR48, GATA2, SLC31A1, RPL19, RNF169, GCLM, CSPP1, RBM14-RBM4, PWWP2A, EIF3H, QARS1, CCT3, YIF1B, BDP1, VPS13B, JMJD1C, DNAJC7, SMC4, NSMAF, ANKIB1, CPSF2, ACSL4, DYNC1LI1,
EEF1D, CCDC88A, FNDC3B, DNAJC2, GORASP2, POU2F1, CENPC, ZNF367, APBB2, SFXN1, ZC3HC1, TYK2, SGMS1, GNAQ, KRT19, PTK2, DENND4A, ST6GAL1, AIG1, CDC5L, MCM9, CNOT10, ANKRD17, THRB, CBX3,
TNFRSF10A, CSNK2A2, DIDO1, H2BC11, MYO19, PTBP2, SCARB1, SKA2, ZBTB11, HNRNPD, CCDC137, SND1, SUZ12, SIPA1L3, PPM1F, AFF1, TMEM63A, STAU1, UBE2L3, UBE2O, SLA2, ANKRD12, CEP192, EIF1, VEPH1,
TIMP1, GIGYF2, APLP2, WT1, SUGP2, PRPF40A, GTF2H1, DPM1, ZMYND8, ERI3, RTN3, USP14, NCOA2, FKBP5, POT1, CBFA2T3, RBMX, TNFAIP8, FAM178B, METTL8, HNRNPF, MAP4, CMPK1, ASH1L, R3HDM2,
ABCA3, TTI1, ST8SIA6, SPOP, MOB1A, TAF2, FAM135A, STIP1, PKP4, GPATCH8, CR1L, UCHL5, IMMP2L, WDR45, TEAD1, AMOTL1, PPIL2, MYO1D, HPRT1, BIRC6, RPTOR, ALMS1, ABHD18, TLK2, PPP1R12A,
POLE, ERGIC1, RPRD2, RAD18, TOMM20, CD44, RNASE1, EVL, SYTL2, SRRT, RBBP4, NT5C3A, ITFG1, FDPS, NAE1, ALG13, CENPP, PARD3B, IKBIP, ECPAS, EIF4E, SS18, FAM168A, USP32, GALNTL6,
NARS2, TRAK1, PIP5K1B, AARS1, RPL15, ANP32B, PLIN4, TNPO3, PITPNB, GPBP1, SMC5, RPS8, ZNF678, ELL2, PRKCSH, CFAP161, DNMT3B, HIPK2, TET2, HBG2, ZDHHC14, MAPKAP1, NIPA1

Set: K562 PF-573228 1ΜM 24H
